CD59
Homo sapiens, Harmonizome dataset LINCS L1000 CMAP CRISPR Knockout Consensus Signatures

CD59 molecule, complement regulatory protein. This gene encodes a cell surface glycoprotein that regulates complement-mediated cell lysis, and it is involved in lymphocyte signal transduction. This protein is a potent inhibitor of the complement membrane attack complex, whereby it binds complement C8 and/or C9 during the assembly of this complex, thereby inhibiting the incorporation of multiple copies of C9 into the complex, which is necessary for osmolytic pore formation. This protein also plays a role in signal transduction pathways in the activation of T cells. Mutations in this gene cause CD59 deficiency, a disease resulting in hemolytic anemia and thrombosis, and which causes cerebral infarction. Multiple alternatively spliced transcript variants, which encode the same protein, have been identified for this gene. [provided by RefSeq, Jul 2008] (NCBI Entrez Gene Database, 966)

Link: https://ncbi.nlm.nih.gov/gene/966
Set type: gene perturbation
Association: gene-gene associations by differential expression of gene A following perturbation of gene B
Measurement: gene expression by L1000 assay

Increased expression (249):
CXCR4, FIS1, DNAJA3, TPSAB1, IMPA2, CXCL9, SFN, SPRR1B, CCL19, HOPX, CCN3, RNASE1, SH3BGRL, SLC16A1, SPRR2B, KRT6A, CXCL10, SLC39A6, CD320, ZEB1, MICALL1, ADIRF, KIF20A, SPARCL1, KRT17,
RHOB, S100A2, RXRA, CLU, BST2, NNT, KRT16, KRT14, SERPINB4, MKNK1, ELP1, BCHE, MS4A6A, IL32, CXCL11, CD14, LUM, ANKRD10, CD93, FBLN1, SPRR1A, ID2, ACSL1, PLA2G2A, ASPN,
TCTA, CXCL13, PTP4A3, HSPA4L, SERPINB3, KCNN2, RAB38, REV3L, F13A1, SPRY1, KANK1, LY6D, LRIG1, MN1, CALML5, ACKR3, KRT1, DSG1, CFD, SELENOP, PRDX2, IDO1, DCLK1, AKAP7, PPL,
PRDX4, MET, KIF14, CYP26B1, PMM2, IRF8, ACTB, SFTPB, CFTR, SLC37A4, MMP2, EIF4G1, FAM13A, TNFSF10, KRT6B, RCAN2, CHN1, PLA1A, PMF1, SLIT2, EPHX2, TYMP, CST3, ITGA7, NIT1,
CEBPA, RBX1, CD40, PCLAF, CD55, CCL2, GADD45G, ARG2, LAMP2, PGF, TIA1, CCR2, ENPP2, TBX3, APOLD1, PAGE4, PLXND1, ADIPOR2, SKIC2, KLF13, TMEM106C, PMP22, VPS72, ERBB3, SIAH2,
SLCO4A1, NCAPD3, NXN, GSTA1, PHACTR2, CYP2B6, RHOA, TMEM45A, RASL12, ANGEL2, EDNRB, CBX6, CNOT7, SETD5, CD163, ARHGEF10, CAMKK2, EDRF1, ACADVL, SLC29A1, GZMA, HSPB8, PTGIS, BCAT2, ARL5A,
EIF1AY, ID1, EMP3, SOX11, RPA3, GRB14, ACADL, BAG2, COPS7A, TNFAIP6, LYST, FZD5, DSC2, FAM3C, CTSV, CADM1, DSG3, SETBP1, MRPS28, OLFM1, CEP55, SPEN, COXFA4L2, TCF4, PAXIP1,
APLP2, CDA, FASTKD3, ZBED1, DSC1, CHKB, MGP, FGF13, FRS2, CALML3, RPS6KA5, HPGD, TP63, AIM2, CAV1, ZBTB18, IVL, SLC39A14, DNMT1, NEFH, REV1, TTN, LGALS8, RUFY3, FXYD6,
ALDH2, CBR4, TMEM204, PSMD10, TACC3, LIMA1, SEMA6A, CREB1, GSTT1, PILRB, FCER2, RAD23A, SACM1L, MEST, SLC26A2, CCNL2, IFI30, CELP, APOD, PSIP1, S100A4, CDSN, METTL17, RBM23, DEPP1,
SLC25A6, TOP2A, EFR3A, SEPTIN2, MTSS1, DLG1, MIR22HG, IL13RA2, PLPP1, PTGER3, MCM5, TRIO, LMO3, PRAME, MED13, KCNK3, ASPM, TIMP1, EGLN3, CLEC2B, ATP6V0E2, CENPX, ABCB6, YBX3

Decreased expression (249):
LCN2, S100P, HTRA1, KRT19, NEBL, COG7, GABRP, DNAJC12, FAM171A1, FCGBP, PEG3, EPCAM, CEMIP, EIF5A, F3, QPRT, ELF3, TFPI2, BHLHE41, GRB7, RGS4, CDH1, HLA-DQA1, BAX, WWC1,
CAMK2N1, PADI2, SCG5, PITX3, PDIA3, RGS10, FGF1, SRPX2, IGLL1, NQO1, CRISP3, MDK, RARRES1, THBS1, THBS2, CD44, CLDN8, ADD3, CLC, RNASET2, AOC1, TGFA, G0S2, NLRP2, AKAP12,
ANXA1, DOK5, POLR2I, MUC5AC, CREB3L1, SPINT1, VNN1, SPINT2, CXCL8, DKK1, AK4, SERPINA5, DKK3, TCN1, ACTA2, MLF1, SLC12A2, TFF1, TPBG, DIPK1A, CXCL12, MARCKS, S100A8, RCAN1, CEACAM5,
TFRC, TM4SF1, CLDN10, LAMB1, CTSD, ATF3, CLDN7, HMGA1, LEFTY1, HSD11B2, COL6A3, BLNK, ACAT2, BAMBI, TPM4, GREM1, ADGRG6, AMIGO2, KYNU, FTH1, DLST, AQP3, DNAJC7, ATP8B1, ZFP36L1,
LTBP1, LYN, PCDH9, HS2ST1, SRPX, MMP7, SRGN, MUC16, FXYD5, CSRP1, CLTB, MT1F, CRELD2, YPEL5, DAXX, WNT5B, WNT5A, SP100, ALCAM, GRIA1, MAL, INHBA, HIRA, MRC2, RUBCNL,
ABCG2, BCAS1, WT1, MAP1LC3B, CYP1B1, LXN, KRT7, HMOX1, EYA2, RAP1B, DDR2, MX1, FKBP10, SSBP2, AP1S1, PLAT, PLIN3, UMOD, PAPPA, PABPC4, TP53BP1, LASP1, GPR137B, DEFA4, CDH2,
REEP5, PDCD4, ALDH5A1, PROM1, PTPN1, GPNMB, OPTN, LZTS3, IL2RG, ELF5, LAMP5, CFDP1, ZW10, SGCE, IFITM1, DNAJC6, AZIN1, MGLL, ALDH3B1, GALNT6, ABHD5, ADAT1, OPN3, GALC, NPHS2,
IER3, SAT1, GDI2, NOLC1, NPIPB3, DENND2D, TNIP1, EPYC, EHF, PAMR1, UBFD1, OGA, IL17RB, ERAP2, CLMN, TEX10, MAPK13, MVP, HOMER1, EHD1, TRAF4, SCNN1A, ECM1, ETFB, MUC5B,
PGAP3, BID, GARRE1, AP1G1, KCNJ16, SWAP70, CEACAM8, AVEN, DHRS9, GSTM3, SLC12A1, PDGFRA, XIC, CFI, IER5, DHRS2, AKIRIN1, PRKCA, ANXA11, GAD1, PRKD1, CEACAM7, CALB1, SDC1, HIVEP2,
SORD, PCSK1N, TMT1A, NR2F1, KLRB1, GMDS, INAVA, TUBB2A, OLFML3, PF4, RIPK2, SLC67A1, WFDC1, GARS1, CD59, TUFT1, ATP6V1H, C14orf132, CHST15, SELENBP1, DEPTOR, PRKCQ, PTPRO, CBFB
